# GOLGA8A

Organism: Homo sapiens
Source: Harmonizome dataset LINCS L1000 CMAP CRISPR Knockout Consensus Signatures
Set type: gene perturbation
Association: gene-gene associations by differential expression of gene A following perturbation of gene B
Measurement: gene expression by L1000 assay

golgin A8 family, member A. The Golgi apparatus, which participates in glycosylation and transport of proteins and lipids in the secretory pathway, consists of a series of stacked, flattened membrane sacs referred to as cisternae. Interactions between the Golgi and microtubules are thought to be important for the reorganization of the Golgi after it fragments during mitosis. The golgins constitute a family of proteins which are localized to the Golgi. This gene encodes a golgin which structurally resembles its family member GOLGA2, suggesting that they may share a similar function. There are many similar copies of this gene on chromosome 15. Alternative splicing results in multiple transcript variants. [provided by RefSeq, Mar 2009] (NCBI Entrez Gene Database, 23015)

Increased expression (249):
AQP3, XIC, UBE2L6, TNFAIP3, TM4SF1, WT1, CLU, ANXA4, FGG, KRT14, PLAAT4, CCL5, LEF1, SERPINE2, SPINK1, FTH1, GAS1, IGFBP2, CXCL1, FEZ1, LTF, YPEL5, XCL1, APOBEC3G, BTG1,
CCL20, SLPI, ADGRG2, ASS1, STK26, PDGFC, KRT5, DUSP2, MEIS2, ROBO1, CXCL10, C1S, CFB, EXT1, TOB1, SMC1A, TSPAN8, WNT5B, CD69, PEG3, COMT, NID2, CTNNAL1, HCRT, CD8A,
TMEM45A, IFITM1, HOXC10, CHAC1, LCN2, FXYD5, PIP, DDIT3, NUPR1, PDCD4, STX4, APOD, GLS, C1QB, FST, ACSL4, NIBAN1, S100A9, HSPA1A, CHEK1, SNAI2, IL7R, IFITM2, CXCR4, CXCL2,
DIPK1A, TRIB3, APOH, QPRT, ITK, AKR1C3, SQLE, ALB, HSD17B2, MAGEA3, LCK, SERTAD2, ITM2A, NXN, PDGFRA, RPAP3, RECQL, TCTA, NAV3, GBA1LP, DLK1, HSPA2, H2BC12, SNAP25, BRD4,
ABCC4, FKBP11, POLR2I, UAP1, IGFBP1, IKZF1, DHRS2, SELENBP1, UROD, VAMP1, JMJD6, CLDN10, CRABP2, CRISP3, KRT17, PCNA, PCSK6, CYBRD1, MMP7, PRSS3, IFITM3, MXRA7, TGFBR3, SAMSN1, MICALL1,
PRPS2, SERPING1, IGLL1, HSD17B11, GATM, SH3PXD2A, UBE2B, CXCL11, ALDH1A1, HS2ST1, TM4SF4, EIF1AX, NCOA2, CXCL13, ANKRD27, SLC3A1, CPB1, SERPINA5, GZMB, PLEKHF1, TARP, RABAC1, PBX3, PIK3CD, NTS,
KRT23, CCND2, RECK, H2AC25, CD52, STK10, PSPH, TIMP1, FGA, SMARCA2, EEF1AKMT3, ATP5ME, DRC9, APOB, ADCY7, SPA17, GNA15, CHST7, CCL4, ITGAV, ORAI3, TMEM231, RAD51AP1, INHBE, H1-2,
CHIC2, ADD3, HDGFL3, S100A8, AEBP1, ANKRD12, ORM1, TUBA4A, SLC38A1, OBSL1, CXCL6, CREM, COL16A1, SLC7A8, GZMH, VCAM1, SRPX, CLCA2, AUP1, REEP5, KRT16, PENK, JADE3, DEFB1, SLC16A4,
MMP10, MOSPD1, S100A2, CYP51A1, STAMBP, MEIS1, MARK4, ETHE1, SIK1, KCTD9, CRIPT, INAVA, SOCS1, MAPKBP1, CCL19, STAT4, RAB13, LGALS4, PITX3, CDK17, ERO1B, FZD7, WNT5A, PTGDS, AZGP1,
LAMP3, CCDC91, GABRP, SNCA, CSTA, LIN37, AFP, OPTN, RUNX3, ZNF415, TPST1, ERCC1, IFT25, C1R, TEX10, CD40, GOLPH3L, PPP1R15A, MRE11, JAM3, SAA4, IFIH1, OFD1, IFI44

Decreased expression (250):
CCNB1, DDX10, BAG3, NPIPB3, ACKR3, EIF2S3, BLTP2, TFF3, TFF1, NEBL, CYBB, CADM1, IGF1, ZBTB20, LMO3, EIF5A, CTSH, IGFBP5, RAB25, ACOT9, DNAJB6, CEACAM5, ASCL1, SLC25A13, PLN,
SPOCK1, ATG3, PGAM1, PDLIM3, APEX1, ALCAM, CPE, MAFB, GAL, HEY1, GPX1, ESR1, GTF2H2B, PLA2G2A, CST3, TIMM9, MME, DDR2, ACTB, LY86, CASP2, EPHB2, AMACR, PCDH9, EEF1A2,
ADH5, FBP1, FIS1, ESRP1, GRIA2, ID4, RUFY2, CHST15, MYH11, AGR2, HCK, CYRIA, LST1, GLUL, GLYAT, HLA-DQA1, PLK1, ME2, TFDP1, RGS5, FRY, PRR11, ZNF512B, KDM5D, BMP7,
HNRNPL, PLEKHB1, NKX2-1, GREM1, DIO2, FHL1, PODXL, SLC47A1, C1QTNF3, ZDHHC11, MTUS1, PMEPA1, CAPG, RAB31, PCTP, PCP4, IFI6, LTA4H, ASH2L, NTRK2, MAPT, SEPHS1, CD93, NUP37, BANK1,
SNX5, FZD5, CEP55, HMGB3, TM7SF2, CLDN3, NAV2, SLC6A14, GREB1, DNAJC7, MPHOSPH8, NUTF2, MCCC2, HOOK2, AIMP2, PDE8B, OXA1L, BPHL, MPPED2, SPAG5, SPARC, RUFY3, ANOS1, SLC35A5, HLA-DMB,
XPO7, SLC25A37, TBL1XR1, ID3, RNF167, THBD, APOLD1, PLS1, GRB14, PLOD2, GUSBP3, ATP1A2, HACD3, SLCO1B3, CRLF1, ALDH5A1, REG3A, CD200, LGR5, SEMA6A, GLUD2, LRIG1, IRS1, FGL2, CTSB,
DPYSL3, SLC17A1, ENO1, HHEX, SLC39A6, IGSF1, RBBP4, CD36, THBS1, ABLIM1, TGFBI, ZNF721, PCK1, ZNF24, HEXB, CORO1C, FCN1, TERF2, MAOA, SLC35F2, CD14, EXPH5, NPY1R, ATP8B1, GLUD1,
EGLN3, RPS4Y1, PLPBP, ZMYM2, MAP7, TMEM63A, RFC5, DDX42, CDH3, SCD, BCL6, TG, KPNA2, AIF1, TMEM100, MS4A6A, ATP5F1C, COG7, PALLD, PKM, GAPDH, MYL6B, SLC15A2, NMB, CELSR2,
TCIM, TSHR, DDAH2, RNF130, NELL1, MYOF, RIOX2, U2AF1, AOC1, SALL1, PDLIM5, CYP1A2, REPS1, IRF8, NRN1, NFAT5, HTR2B, TACC1, VCAN, IL1RN, PSAP, MTARC1, MMP12, EBLN2, OLFM4,
TRIM9, ZNF652, SCN3A, BZW2, PER3, LOXL2, SLC17A3, EPHA4, GUCY1A1, CTNNA2, ADM, CSGALNACT1, PTK2, ADGRF5, GNAS, ENTREP1, FERMT2, AHCYL1, ZNF160, UGT2B17, CCDC47, MYO1B, SSR3, GTF2H3, SRSF1

Link: https://ncbi.nlm.nih.gov/gene/23015
